CRCGN014_HEPG2_3H:F06
Homo sapiens, Harmonizome dataset Carcinogenome Chemical Perturbation Carcinogenicity Signatures

ethylene thiourea 39.4 um perturbation at 3 h in HEPG2 (Carcinogenome)

Set type: small molecule perturbation
Association: gene-small molecule perturbation associations by differential expression of gene following small molecule perturbation
Measurement: gene expression by L1000 assay

Increased expression (29):
- UBQLN2 (ubiquilin 2)
- MAP7 (microtubule associated protein 7)
- FAIM (Fas apoptotic inhibitory molecule)
- SFTPB (surfactant protein B)
- BZW2 (basic leucine zipper and W2 domains 2)
- INPP4B (inositol polyphosphate-4-phosphatase type II B)
- RRS1 (regulator of ribosome synthesis 1)
- IKBKE (inhibitor of nuclear factor kappa B kinase subunit epsilon)
- GATA3 (GATA binding protein 3)
- HERC6 (HECT and RLD domain containing E3 ubiquitin protein ligase family member 6)
- MYLK (myosin light chain kinase)
- PRKCH (protein kinase C eta)
- PTK2 (protein tyrosine kinase 2)
- SKIC8 (SKI8 subunit of superkiller complex)
- NFATC4 (nuclear factor of activated T cells 4)
- SHB (SH2 domain containing adaptor protein B)
- GPER1 (G protein-coupled estrogen receptor 1)
- IDE (insulin degrading enzyme)
- BMP4 (bone morphogenetic protein 4)
- NOSIP (nitric oxide synthase interacting protein)
- EFCC1 (EF-hand and coiled-coil domain containing 1)
- DIPK1A (divergent protein kinase domain 1A)
- AGL (amylo-alpha-1,6-glucosidase and 4-alpha-glucanotransferase)
- THEM6 (thioesterase superfamily member 6)
- AQP3 (aquaporin 3 (Gill blood group))
- ZNF750 (zinc finger protein 750)
- TACR2 (tachykinin receptor 2)
- ANO2 (anoctamin 2)
- WNT7A (Wnt family member 7A)

Decreased expression (17):
CDC20, CASP7, ZNF586, PLK1, PRPF4, SLC7A5, CCNB2, TBC1D31, TLR4, GLOD4, RGS2, YTHDF1, NVL, DTYMK, GNG7, GADD45GIP1, TXNDC9
